Organism: Homo sapiens
Source: Enrichr library SysMyo Muscle Gene Sets
Set type: genes differentially expressed in disease samples or models against controls
Resource: http://sys-myo.rhcloud.com/

Down-regulated or lower (300):
GM3285, GM16130, LOC101056044, PRR23A, OLFR374, GM7061, OLFR211, APOLD1, LY6G6E, OLFR739, LEFTY1, MAGEB17-PS, HMGA2-PS1, OLFR656, 1700030A11RIK, GM9881, 9530036M11RIK, GM1968, SLBP, LOC101056322, 9430060I03RIK, RPS13, GM16233, OLFR168, OLFR729,
GPBAR1, GM10667, GM13111, OLFR1348, GM7710, GM9112, IBA57, MIR139, PSAPL1, CCL26, OLFR49, GM10535, NMUR1, 4930447N08RIK, CXCL2, MIR138-2, IFNE, GM12371, VMN1R227, OLFR424, GM10029, CELA3B, LOC101056496, GM12945, ERLIN2,
MIR106A, OLFR685, GPR6, LRRC15, KIS2, TMEM213, TRH, GM4910, OLFR1141, TAS2R129, OLFR304, GM19281, GJD3, GM7550, TUFM, SPRN, 1700010H22RIK, RHOX2H, RHOH, OLFR411, LOC101055642, LOC101056110, WSCD2, BE691133, GM14839,
LOC101056506, MRPL23, OLFR890, PPP1R3D, GM2666, OLFR873, E130116L18RIK, IQCF6, OLFR113, GM6408, ADAM6A, AW011738, SIGLECG, LOC100503055, AW549542, OLFR1263, C78653, SERPINB9G, KISS1, OLFR29-PS1, 1700007E05RIK, GEMIN8, GM12108, VMN2R92, VMN1R1,
OLFR694, OLFR547, RNASE13, PROCA1, GM15032, GM19501, LOC101055656, GM19386, MIR106B, OLFR356, GM10574, OLFR285, GM9930, FCRLB, TMEM171, LDOC1, GM20064, 2810030D12RIK, GM4981, GM13770, BC049352, IL11RA1, 1700028J19RIK, SMIM9, TLX1,
GM12070, SULT2A4, OLFR525, MIR129-1, TINAGL1, TMEM139, VMN1R226, ARXES1, OLFR552, OLFR744, CXCR1, OLFR618, GMFG, LOC641235, 1810009J06RIK, MIR328, MIR103A1, OLFR1380, TDH, OLFR607, ADRB1, 2410018L13RIK, OLFR462, RNF113A2, DNAJB8,
GM13884, D530049N12RIK, ANG3, OLFR1394, OLFR1463, MIR412, GM15118, GM11937, OLFR661, KRTAP10-10, 4931431B13RIK, GM10142, 8430426J06RIK, GM15708, BE949265, OLFR214, GM10617, OLFR1231, GM5174, MIR344F, GM10257, KRTAP13-1, LOC101055812, RPS15A-PS4, SUCLG2,
GM12271, CELF1, KLK1B21, PNMA5, OLFR434, CMKLR2, KRT6B, GM10505, OLFR823, MIR211, SCARNA3A, GM12171, VMN1R193, GM9964, GPRIN3, ISLR2, OLFR611, MIR409, LOC101056518, OLFR272, SGMS2, MORC2B, 4930505M18RIK, TMEM123, ART2B,
GPRC5D, SLC22A28, 1700016L21RIK, GM14340, GM10144, OLFR524, OLFR1344, LBX1, D930019O06RIK, H2-DMB2, NANOS3, GM5039, GM16062, GM10640, 1700029B22RIK, IL22, DUSP29, LOC101056065, GM10755, INAFM1, RHOX4F, LOC101055975, 1600014K23RIK, OLFR1338, LOC100502818,
GM19843, GM6557, RNASE10, LOC101055675, KBTBD13, GM4132, LOC101056089, AVP, GM7461, PRPMP5, KRT80, RNF152, GM19497, GM19865, RPL31, GM2984, OLFR608, PRR15L, GM9978, GM13404, 2310005E17RIK, 4930534H18RIK, RPL24, MIR1899, LOC100504676,
LOC101055986, LOC101056127, LOC101056229, 2310040G24RIK, MIR216A, APOC2, OLFR96, LHB, ACKR2, MIR194-1, UCN2, GM13842, 9230102O04RIK, OLFR527, GM20264, KRTAP9-9, MIR9-3, MIR375, 1700084E18RIK, OLFR554, MIR326, GM16496, BB114351, MAGEB16, TAS2R121,
6430562O15RIK, GM4943, LOC100862627, GM5532, GM12996, MAGEE2, 1700039E22RIK, GM9835, ASS1, LRRC10B, OLFR1010, OLFR351, LRAT, RDH16, HBB-Y, SIRPB1A, TCP10C, GM15881, EHD4, SLC18A3, MTNR1A, GM5346, GM7810, MIR34B, VMN2R-PS11

Set: MGS220 C2c12 myoblast cugbp1 knockdown v control GSE29990
Study: GSE29990
